# Verapamil-108 mg/kg in Water-Rat-Heart-1d

Organism: Rattus norvegicus
Source: Enrichr library DrugMatrix
Set type: genes differentially expressed in rat or human cells and tissues after a compound
Resource: https://ntp.niehs.nih.gov/drugmatrix/

Up-regulated or higher (318):
Abhd8, Abi1, Abtb2, Acta1, Adora3, Adprhl1, Ak3, Akr1c14, Akt1, Alas1, Aldh6a1, Anapc2, Ankrd10, Ankrd13c, Anp32e, Anxa1, Anxa2, Ap2m1, Araf, Arf4, Arf5, Arl6ip5, Armc10, Asic3, Atp1b1,
Atp2b1, Atp5mc2, Atp5mf, Baat, Banf1, Bex3, Bhlhe41, Bpgm, Brox, Bst1, Canx, Capn15, Casq1, Casq2, Cav3, Cavin1, Ccdc141, Ccdc80, Ccl6, Ccng1, Cd63, Cdc50a, Cdh13, Cdv3l1, Ceacam9,
Cfl1, Chst10, Churc1, Ciao2b, Clta, Cltc, Col4a5, Col6a1, Col6a3, Cope, Cops2, Cox5a, Cr1l, Cryab, Csrp3, Cxxc5, Dapk1, Ddx27, Dhdds, Dlat, Dmac2, Dnajc15, Dstn, Dusp11, Dusp2,
Dync1i2, Dynll1, Eif2b4, Eif3h, Eln, Ergic1, Fahd2a, Fam111a, Fgf9, Fhl1, Fkbp1a, Foxa3, Fyttd1, Gabarap, Gask1b, Gclm, Gda, Ghdc, Gldc, Glod5, Glul, Gnao1, Gorasp1, Gpx3, Gsta2,
Gstp1, Hand1, Herpud1, HIAT1, Hif1a, Hmbs, Hmga2, Hmgb1, Hopx, Hrg, Hsbp1, Hspb3, Hspb7, Hypk, Ibsp, Ifngr1, Ing4, Inhbe, Inpp5b, Irak1, Irf2bpl, Itgb1, Ivns1abp, Jam2, Kansl2,
Katnbl1, Kcna2, Kdelr1, Kdelr2, Khk, Klhl41, Klhl7, Kmt2b, Krcc1, Lage3, Laptm4b, Ldb3, Ldhal1, Leng9, Lgals1, Lgals3, Lmod2, LOC100125365, Ltap1, Luc7l2, Lyz2, Mag, Manf, Map1a, Map2k5,
Med1, Memo1, Mfn2, Mgat3, Mgp, Mmp2, Mpst, Mrpl18, Mrps30, Mrps5, Mtus1, Mxd4, Myh11, Myh9, Napg, Ndfip1, Ndufs2, Ndufs6, Nedd8, Nfe2l2, Nlgn2, Nme2, Npc2, Npm1, Nptn,
Nptxr, Npy, Obscn, Os9, P4hb, Pabir1, Papss1, Pccb, Pcmtd2, Pcolce, Pdia3, Pdlim1, Pecr, Perp, Pfdn1, Plbd2, Pld2, Pln, Pnrc2, Pon2, Popdc2, Postn, Ppfibp1, Ppif, Ppp1cb,
Ppp1cc, Ppp2ca, Ppp4r3a, Prdx1, Prdx2, Prkar1a, Prph, Psma2, Psmb4, Psmc1, Psmd11, Psmd2, Pts, Pttg1ip, Rabl6, Rack1, Rai14, Ran, Rbbp7, Rbis, Rbp1, Rcn3, RGD1561181, Rheb, Rhoa,
Rita1, Rmnd5a, Rpl10, Rpl10a, Rpl12, Rpl29, Rpl32, Rpl35a, Rps10, Rps11, Rps17, Rps19, Rps20, Rps3a, Rps5, Rps6, Rps7-ps20, Rps8, Rpsa, Rrm1, Rrp7a, Rxrg, S100a4, S100a9, S100b,
Sars1, Scn1b, Scn4a, Scn7a, Sdf4, Sdhd, Sec11c, Selenof, Selenom, Serpinh1, Serpini2, Sert1, Shmt2, Slc30a9, Slc4a1ap, Slpi, Smad5, Smpd1, Snrpel1, Son, Sorbs1, Sorbs2, Spink8, Src, Srsf11,
Stard7, Stt3b, Sulf2, Tacr1, Tarbp2, Tceal9, Tgm2, Tgoln2, Tie1, Tln2, Tmed9, Tmem134, Tmem50a, Tmem9b, Tmod1, Tnf, Tpd52l1, Tpm1, Tpm2, Tpt1, Trak1, Trappc13, Trnt1, Tsc22d1, Tspan12,
Tuba1b, Txn1, Txndc12, Tyrobp, Uba2, Ufl1, Uqcrh, Urod, Vamp4, Vim, Vps51, Wdr13, Xirp1, Ybx3, Ywhae, Zc3h15-ps3, Zfp330, Zfp36l1

Down-regulated or lower (282):
Abhd18, Acaa2, Acadl, Acadm, Acads, Acadvl, Acsl1, Adamtsl4, Afg3l2, Agl, Auh, Akr1a1, Akr1b1, Anapc11, Anapc5, Ankmy2, Ankrd9, Apln, Apoo, Atp5f1a, Atp5f1c, Atp5f1d, Atp5mc1, Atp5mc3, Atp5pb,
Atp5po, Azi2, Babam1, Babam2, Bckdhb, Bckdk, Bola3, Bsg, Btbd1, Btg2, C18h18orf32, C20h6orf136, Ca14, Calm3, Cav1, Cavin2, Cavin3, Ccdc47, Cd74, Cdc5l, Cept1, Ciapin1, Cidea, Cisd1, Cisd3,
Ckm, Clic2, Clpx, Clu, Clybl, Cmbl, Coa5, Cops9, Copz1, Coq10a, Coq7, Coq9, Cox10, Cox14, Cox17, Cox6a2, Cox7a2l, Cox7b, Cox8b, Cpt1b, Crat, Cs, Csde1, Ctdsp1, Cul3,
Cycs, Ddi2, Decr1, Depp1, Dhrs11, Dhrs7c, Dlc1, Doc2g, Dsp, Dynlt3, Echs1, Eci3, Egln1, Ehd2, Eif5, Emc2, Fhl2, Fmc1, Fth1, G0s2, Gbe1, Gja1, Gpc1, Hadh, Hadhb,
Hbs1l, Hcfc1r1, Hhatl, Higd2a, Hikeshi, Hltf, Hrc, Hspa8, Hspb6, Hspb8, Hspe1, Idh3g, Il2rg, Immt, Iqsec2, Itm2c, Ivd, Kansl3, Kgd4, Lamtor2, Larp4b, Ldhb, Ldhd, Lias, Lix1l,
LOC100910973, LOC690109, Ltbp4, Lynx1, Macrod1, Maf1, Mcee, Mcrip2, Mdh1, Mdh2, Micos10, Mlip, Mmp15, Mpc1, Mrfap1, Mrpl10, Mrpl16, Mrpl28, Mrpl42, Mrpl45, Mrps12, Mrps14, Mrps18b, Mrps23, Mrps24,
Mrps9, Mtch2, Myadm, Mybpc3, Myl3, Mylk3, Nap1l4, Ndufa10l1, Ndufa3, Ndufa5, Ndufb10, Ndufb11, Ndufb5, Ndufb8, Ndufs7, Nexn, Ngdn, Nit1, Nnt, Nrep, Ntmt1, Nudt4, Oxa1l, Pacc1, Pacsin3,
Pcca, Pcsk6, Pde4dip, Pdk1, Pdlim3, Penk, Pgk1, Phb2, Phldb1, Phpt1, Pkdcc, Pkig, Plcg1, Plpp7, Plxnb1, Pmm2, Pmvk, Pnpla2, Pole4, Ppa1, Ppp1r12c, Ppp1r3c, Psma1, Psma4, Psmb3,
Psmb7, Psmd4, Psme1, Ptgr2, Ptp4a3, Ptpn11, Puf60, Pxmp2, Rab11b, Rab3a, Rangrf, Rbpms, Rbpms2, Rhot1, Rnf10, Rnf114, Rnpep, Rpl23, Rraga, RT1-Da, Rtl8a, Rtn2, S100a1, Samm50, Scp2,
Sdhb, Selenbp1, Selenop, Sephs1, Serf2, Sf3b2, Sgcb, Sirt5, Slc16a1, Slc25a3, Slc25a4, Slc35f5, Slc38a2, Slc48a1, Slc4a3, Smtn, Snrnp27, Sod2, Sparc, Sptbn1, St3gal6, Tcea3, Timm17a, Timm21, Timp4,
Tle5, Tmem147, Tmem14c, Tmem256, Tmem38a, Tmem50b, Tmem65, Tmem80, Tmem82, Tnni3, Tnni3k, Tns1, Tomm22, Tpm4, Trak2, Trap1, Trim63, Trim72, Tsen15, Tspan3, Txnip, Uap1l1, Ube2b, Ucp2, Uqcc1,
Uqcrc2, Usp5, Utp3, Vdac2, Vdac3, Ywhah, Zeb1
